# SLC6A12

Organism: Homo sapiens
Source: Harmonizome dataset LINCS L1000 CMAP CRISPR Knockout Consensus Signatures
Set type: gene perturbation
Association: gene-gene associations by differential expression of gene A following perturbation of gene B
Measurement: gene expression by L1000 assay

solute carrier family 6 (neurotransmitter transporter), member 12.  (NCBI Entrez Gene Database, 6539)

Increased expression (249):
CHI3L1, CXCL10, CHAC1, LTF, ASNS, CXCL13, FIS1, IDO1, AKR1C3, CXCL9, SERPINA1, GRIA2, DNAJA3, SELENOP, ALDH1A1, KRT17, MKNK1, DEPP1, AKR1B10, AMDHD2, MAP7, C1S, TNFSF10, C1QA, PMP22,
KRT15, TUBB2A, NAMPT, CPA3, BSG, DSP, P2RY14, STC2, PERP, GZMH, GZMA, ATP6V0E2, SLC39A14, CXCL11, IL32, PRF1, GCLC, GZMB, DUSP2, SSX1, SOD2, TPSAB1, S100A9, HOPX, AKR7A2,
KRAS, TMEM14A, ADAMDEC1, HPGD, COL15A1, LGALS2, H2BC12, S100A4, GBP2, HK1, PLPP3, ENPP2, IL2RB, S100A8, RRAGA, CDC34, KRT14, JUNB, SMPDL3A, SCD5, PLD3, SCGB1D2, CST3, MAPK6, AZGP1,
GSAP, SLC1A3, HSPB1, CLCN3, LGALS8, ATP5MF, BLVRB, KRT16, FCER1A, XIC, GNLY, SPON2, SPRED2, MAN2A1, BEX3, CLU, SERPINF1, MITF, CHP1, RASGRP1, DIO2, TGFBI, SPINK2, CCDC86, TSC22D1,
PDZK1IP1, PSMD3, PHLDA2, RNASE1, C3, RTL8C, ADAMTS5, NXT2, CITED1, MMP9, CCL8, EML3, RGS2, APOBEC3G, SNX10, PTN, FGB, PDLIM4, CREG1, MRPS30, CD14, ELOVL5, CD2, TTR, AGT,
SHOX2, CD8A, GATM, PI3, PHACTR2, IRF8, PGGHG, CDKN2A, CSRP3, GABRP, FAM117A, ECI2, MTCL1, HPGDS, UBE2S, TYMP, CYB5A, PRR5, IKBKE, GPNMB, AKR1C2, DCK, C1QB, MBL2, GBA1LP,
AKAP7, TAX1BP3, SLC7A1, PPL, SERPING1, MPP1, TIMM22, CP, PIM1, PEG10, PSTPIP2, CPB1, NIBAN1, IL6R, TPST2, ATF3, CD69, HNMT, CD84, LYN, MOSPD1, FGFR3, IMPA2, TLK2, BECN1,
IGHMBP2, TBL2, POR, PRDX2, EHBP1, KRT1, PUS7, GLA, GJA1, P4HTM, GBP1, MET, IL1RN, REXO2, CCR5, TFEC, DUSP14, CA11, ACTN4, LAG3, ARL4A, PPP1R15A, ATP11B, PDLIM1, JCHAIN,
TNFRSF12A, GSTA1, CCL5, SLCO4A1, APOA2, TMEM158, SLC2A6, FBLN1, MFGE8, TNFRSF21, AIM2, ARG1, HBD, MLLT11, SH3GLB2, CHPT1, AKR1C1, FLOT1, SERPINI1, COG5, ACTB, SLC27A2, CYTH4, ELL2, CHGA,
ROPN1B, MYOF, ACO1, ALOX5AP, ATP6V0A1, OGFOD3, OPHN1, KRT10, SERPINB3, SH2D2A, RHOBTB3, TCF4, LYST, STAM, SLC7A11, DNAJB2, FKBP11, CHI3L2, FABP7, C1R, DHRS11, CCN3, APOBEC3B, AKR1B1

Decreased expression (250):
ALCAM C7 NT5E MGP BMP4 ARHGAP29 SLC39A8 BGN DPEP1 PRPF4 SORL1 NEBL ALDH1A3 ACAT2 CCN2 LSM5 PLN INHBA CRIP1 PPP3CA ACTA2 SCNN1A CLIC5 SERINC5 FLRT3
LAMP5 FABP4 SPARC COL10A1 FAM171A1 PAPSS2 ANXA3 NFIB LAMP3 NR2F2 GPRC5A MYH11 CHST15 IGFBP2 PROM1 SLC12A2 HS2ST1 S100P NUDT9 PCDH9 FEZ1 TSPYL5 CASP7 GPSM2 LRP4
ANXA6 CST1 PLLP PPARG CEACAM5 LIMCH1 PCP4 XPNPEP1 CTNNAL1 CYP4B1 MSLN PDIA3 HOXC6 ADIRF FERMT1 CYP1B1 PHF20 MNAT1 SCUBE2 PNMA8A HMGCS1 MAOA BMP6 CYP2B6 MSMO1
CXCL1 THBS1 CALB1 INSR ADD3 PELI1 NDNF SSBP2 DKK1 MYH10 KCTD12 PDE8A RASSF2 SDC1 ZNF423 SIM2 LRRFIP1 TFDP1 SOBP SRPX EMP2 PALLD IMPDH2 ASCL1 FBP1
RPS6KA2 MRPS16 P3H4 CTDSPL GNAQ EIF2S3 PCSK1N NOLC1 UQCRB CALCA ADGRL2 HSDL2 NUDT4 PHLDA1 ADGRF5 HSPA8 ERG CPT1A TAGLN DKK3 TSPAN8 PTGER2 MPDZ RCAN1 MAL
DNAJB4 RAPGEF5 TMEM63A PCCA COLEC11 FAM120A ARL3 AOX1 SAP30 ADGRG6 ZNF721 CDH11 ANO1 TMEM47 UMOD COL11A1 PAN2 DMBT1 CLEC11A SLC1A1 COL4A3 FADS1 SNAPC1 METRN EPRS1
AZIN1 DLST EDNRA SYBU GPX7 SLC16A5 HAUS2 TOMM20 NAP1L1 ANOS1 THBS2 ATP8B1 HNRNPA2B1 MCAM HELLS SYT1 FHL1 DIP2C JADE3 ICAM2 KIF14 MUC4 HSPD1 TCF21 PPIB
THBD MN1 CD93 MKI67 ITPRID2 GAS1 ELK3 CFD ARTN GLB1L2 ID3 WFS1 CRABP1 SMARCC1 SHCBP1 NRN1 NGRN MPZL1 NANS DSCC1 GOLM1 LAMC2 CYP39A1 GMDS TSPAN3
BAX ECPAS SLC35A3 POGLUT2 STK10 HBB FNBP1 MACIR RBM34 KIF23 SP100 VPS28 IPO13 PTHLH LGALS13 ATP10B ARMCX1 FCN3 STT3A GRB14 CHD7 NELL1 FUBP1 INAVA FANCI
GREM1 AMIGO2 GPX2 CRELD2 PDE10A NPIPB3 PAPPA CCP110 IARS2 CIAO3 NR2F1 PPP1R16B CERS6 BPHL CSGALNACT1 PTGIS GRK5 SMC1A NUP93 MAB21L2 RARRES1 CR2 PSD3 RGS4 SMAD6

Link: https://ncbi.nlm.nih.gov/gene/6539
